Zfp42 KD mouse GSE9978 sample 1334
Mus musculus, Enrichr library Gene Perturbations from GEO

Study: GSE9978
Set type: genes differentially expressed after knockdown, knockout, mutation or overexpression of the named gene
Resource: http://www.ncbi.nlm.nih.gov/geo/

Up-regulated or higher (440):
2410006H16Rik, 2610005L07Rik, 6820431F20Rik, Aard, Aasdhppt, Abce1, Abcg2, Abt1, Acadm, Actl6a, Actn4, Aggf1, Ahsa1, Aifm1, Aimp2, Akr1b1, Alyreffm10, Anapc10, Arcn1, Asns, Atp5me, Atp5mf, Atp5mk, Atp5pd, Atp5pf,
B230214O09Rik, BC094435, Bcap31, Bcat1, Birc5, Bsg, Cacybp, Calcoco2, Calr, Capza1, Cbx3, Ccdc3, Ccng1, Cct5, Cct7, Ccz1, Cd9, Cdc20, Cdc34, Cdc42, Cdc5l, Cdk1, Cep55, Cfdp1, Cisd1,
Ckap2, Cks2, Clp1, Cnbp, Cox17, Cox4i1, Cox5a, Cox6c, Cox7a2, Cripto, Crlf3, Cse1l, Csrp2, Cstf2t, Ctnnal1, Cyc1, Cyfip1, D7Ertd143e, Dcaf13, Dctn6, Dctpp1, Ddx1, Ddx20, Ddx3y, Ddx4,
Dek, Dhx15, Dhx16, Dmac1, Dnmt3l, Dnttip2, Dppa2, Dppa4, Dppa5a, Dpy30, Dynll1, Dynlt1a, E2f5, Ect2, Eftud2, Eif1ad6, Eif1ad8, Eif2s2, Eif3c, Eif3e, Eif3f, Eif3i, Eif3k, Eif4a2, Eif4a3,
Eif4e2, Elob, Emc2, Emg1, Epop, Eprn, Eras, Esf1, Esrrb, Etfa, Ezh2, Fbl, Fbxo15, Fbxo5, Fcf1, Fdx1, Fen1, Fkbp6, Fnta, Fubp3, G3bp2, Gabarapl2, Gcsh, Get3, Gins4,
Glrx3, Glud1, Cycs, Gm10221, Gm14325, GM19420, GM19558, GM20253, Gm2897, Gm3150, Gm3373, GM3601, Gm4076, Gm5643, Gm6756, Gm7334, Gm9790, Gnpat, Gps1, Gsk3a, Gtf2f2, Gtpbp4, H2ax, H2az1, H2az2,
H3f3b, Hat1, Hax1, Hmga1b, Hmmr, Hnrnpa1, Hnrnph1, Hnrnpk, Hnrnpr, Hnrnpu, Hsd17b11, Hsp90b1, Hspa5, Hspa8, Hspb1, Ifitm1, Ifitm2, Igfbp2, Ik, Jam2, Jarid2, Kdm2b, Kdm3a, Klhl13, Kpna2,
L1td1, Lamp1, Larp4, Lig1, Llph, Lmnb1, Lrpap1, Lrrc59, Lsm3, Lsm4, Lyar, Lypla1, Macroh2a2, Mageb16, Magoh, Manba, Manf, Mars1, Mcm4, Mcm7, Mcts2, Mdh1, Mdh2, Med18, Med28,
Mest, Morf4l2, Mreg, Mrpl22, Mrpl23, Mrpl28, Mrpl39, Mrpl42, Mrpl45, Mrps22, Mrps30, Mrto4, Msh6, Mt2, Mtf2, Mtnap1, Mup2, Mybbp1a, Mybl2, Mylpf, Mymx, Naa20, Naa38, Nae1, Nanog,
Ncaph, Ncbp1, Nckap1, Ncoa4-ps, Ndufa1, Ndufa12, Ndufa13, Ndufa8, Ndufb10, Ndufb4c, Ndufb6, Ndufb7, Ndufs6, Ndufv1, Ndufv2, Nedd8, Nefh, Nelfa, Ninl, Nme1, Noct, Nop10, Nptn, Nr0b1, Nr4a1,
Nsfl1c, Nudcd2, Nudt1, Nudt4, Nudt9, Nup88, Nup93, Oaz1-ps, Ooep, P4hb, Paip2, Park7, Parl, Pbk, Pcbp1, Pex13, Pfdn6, Phc1, Phf11d, Pik3cd, Pin1, Plk1, Pno1, Pnp, Pnp2,
Pold2, Polr1h, Polr2b, Pom121, Pomp, Ppa1, Ppib, Ppid, Ppp1cb, Prdx1, Prorp, Prpf8, Psma2, Psma5, Psmb3, Psmb5, Psmb6, Psmc2, Psmc4, Psmd12, Psmd4, Psmd8, Psmg1, Ptbp1, Pttg1,
Qdpr, RAB1, Rab5a, Rad21, Rangrf, Rars1, Rbbp7, Rbm45, Rbmxl1, Rbpj, Rdm1, Rex2, Rfc4, Rfc5, Rheb, Rhox5, Rmnd5b, Rnf187, Rpa1, Rpa3, Rpl39l, Rps25, Rps27l, Rps6-ps2, Rps6ka1,
Rrm1, Rsl24d1, Rtraf, Ruvbl1, Ruvbl2, Sap18b, Sap30, Sar1b, Scpep1, Sdhb, Tdh, Sec23b, Senp3, Sephs2, Septin7, Sf3b4, Sf3b5, Sfpq, Sfr1, Spp1, Sirt1, Slc25a4, Slc25a5, Slc29a1, Slc2a3,
Slc35b1, Smad7, Smu1, Snhg3, Snhg6, Snhg8, Snrnp40, Snrpa, Snrpa1, Snrpd2, Snrpe, Snrpg, Snrpn, Snu13, Snx2, Snx5, Sox2, Sptan1, Sptbn1, Srrt, Srsf7, Ssr2, Stip1, Stt3a, Suclg1,
Sugt1, Supt4b, Suz12, Swi5, Syce1, Taf9, Taf9-ps, Tardbp, Tbca, Tbrg1, Tcea1, Tcerg1, Tcl1, Tcl1b3, Tex10, Tex19.1, Tfg, Timm10, Timm17a, Timm23, Tmem11, Tmem131, Tmem259, Tmem64, Tomm20,
Tomm5, Tomm6, Trap1a, Trappc8, Trim25, U2af2, Ubc, Ube2a, Ube2c, Ube2v1, Uchl3, Upf3a, Upp1, Uqcr10, Uqcrc1, Uqcrc2, Uqcrfs1, Uqcrh, Usp17la, Vapa, Vbp1, Vcp, Vdac3, Vps35, Xlr3b,
Xpo1, Rad51, Ywhah, Ywhaq, Zcchc10, Zfp296, Zfp518a, Zfp600, Zfp607b, Zfp936, Zfp960, Zfp979, Zic3, Zmym1, Zscan4a

Down-regulated or lower (160):
Capns1, Rps24, Rpl7, Ftl2-ps, Rpl19, Rpsa, Tpm4, S100a6, Gm8225, Rps28, Tmsb4x, Rps12, Eno1b, LOC100048552, Gm13430, Tpm1, Rps7, Gm16409, Cct6a, Rpl34, Rps12-ps24, Rpl8, Rpl10, Serf2, Mrpl24,
Gm10335, Akap12, Ranbp1, Rpl24, Actg1, Rps3a1, Eef1b2, Ppia, Sgk1, Naca, Rpl23, Rpl37a, AY036118, Gng3, S100a11, Rplp0, Krt8, Anp32b, Mrpl30, LOC100503721, Ech1, Tceal9, Rpl36al, Rpl36a, Rplp1, Thbs1,
Lgals1, Cald1, Rps21, Dusp1, Rpl13a, Ftl1, Actr3, Gm19579, Rpl3, Cdh1, Csrp1, Rpl18a, Anxa3, Rpl17, Zfp42, Trh, Tpt1, Rpl15, Tagln, Rplp2, Uba52, Rps27rt, Eif5a, Ptch1, Rpl27a,
Chchd2, Cnn2, LOC100503055, Rps16-ps2, Ptma, Eef1a1, Anxa5, Serpinh1, Rps2, Vim, Rpl35, Rpl4, Rpl5, Mtm1, Hmgn1, Phlda2, Rpl26, Gm10268, Ddx39a, Acta1, Rps23, Rpl38, Rack1, Rps11, Nucleolin,
Gm16374, Rpl10a, Rpl13, Mycn, Snrpf, Rps27a, Rps17, Capn2, Krt19, Acta2, Rpl14, Ube2e1, Gm5805, Rps6-ps4, Cstb, Glul, Tuba4a, Rps18-ps6, Rps10, Ubb-ps, Hspd1, Rps26, Rpl41, Apoe, Anxa1,
Gm10269, Gsta4, Nedd4, Psmd14, Sumo2, Krt18, LOC630855, Npm1, Rpl7a, Rps14, Flna, Rpl9, Ca2, Gapdh, Rpl31-ps12, Erdr1x, Pebp1, Eif4g1, LOC100044627, Rpl36, Sinhcaf, Rpl23a, Dtymk, Eif4a1, Tuba1b,
Lefty1, Actb, Ccn2, Pkm, Rps29, Rps15, Tpi1, Rpl6, Dnmt3b
